Organism: Homo sapiens
Source: Enrichr library LINCS L1000 Chem Pert
Set type: genes differentially expressed after treatment with a drug or compound
Resource: https://clue.io/

Up-regulated or higher (63):
- ACTG1 (actin gamma 1)
- ADAM20 (ADAM metallopeptidase domain 20)
- ADCY2 (adenylate cyclase 2)
- ADCY9 (adenylate cyclase 9)
- AGPAT2 (1-acylglycerol-3-phosphate O-acyltransferase 2)
- AK2 (adenylate kinase 2)
- AMDHD2 (amidohydrolase domain containing 2)
- ANP32A (acidic nuclear phosphoprotein 32 family member A)
- AP1S1 (adaptor related protein complex 1 subunit sigma 1)
- APMAP (adipocyte plasma membrane associated protein)
- APOC4 (apolipoprotein C4)
- ASGR2 (asialoglycoprotein receptor 2)
- ASH1L (ASH1 like histone lysine methyltransferase)
- ASRGL1 (asparaginase and isoaspartyl peptidase 1)
- ATF4 (activating transcription factor 4)
- ATP2B1 (ATPase plasma membrane Ca2+ transporting 1)
- ATP2B3 (ATPase plasma membrane Ca2+ transporting 3)
- BAHCC1 (BAH domain and coiled-coil containing 1)
- BCKDHB (branched chain keto acid dehydrogenase E1 subunit beta)
- BCR (BCR activator of RhoGEF and GTPase)
- BRCA2 (BRCA2 DNA repair associated)
- BTBD2 (BTB domain containing 2)
- BTF3P11 (basic transcription factor 3 pseudogene 11)
- C2CD5 (C2 calcium dependent domain containing 5)
- CCDC25 (coiled-coil domain containing 25)
- CCL25 (C-C motif chemokine ligand 25)
- CDH3 (cadherin 3)
- CDHR1 (cadherin related family member 1)
- CEBPD (CCAAT enhancer binding protein delta)
- CEP43 (centrosomal protein 43)
- CEP97 (centrosomal protein 97)
- CHKB (choline kinase beta)
- CYP2A7 (cytochrome P450 family 2 subfamily A member 7)
- CYP2E1 (cytochrome P450 family 2 subfamily E member 1)
- CYP2W1 (cytochrome P450 family 2 subfamily W member 1)
- DAPK1 (death associated protein kinase 1)
- EI24 (EI24 autophagy associated transmembrane protein)
- ERLIN1 (ER lipid raft associated 1)
- FAM149B1 (family with sequence similarity 149 member B1)
- GLP2R (glucagon like peptide 2 receptor)
- GNL3L (G protein nucleolar 3 like)
- GP2 (glycoprotein 2)
- HIGD1B (HIG1 hypoxia inducible domain family member 1B)
- HTR5A (5-hydroxytryptamine receptor 5A)
- JUN (Jun proto-oncogene, AP-1 transcription factor subunit)
- LOXL1 (lysyl oxidase like 1)
- MAIP1 (matrix AAA peptidase interacting protein 1)
- NUDT21 (nudix hydrolase 21)
- PRL (prolactin)
- PROS1 (protein S)
- RBM15B (RNA binding motif protein 15B)
- RRP8 (ribosomal RNA processing 8)
- SLC27A3 (solute carrier family 27 member 3)
- SMC1A (structural maintenance of chromosomes 1A)
- SNCA (synuclein alpha)
- STK10 (serine/threonine kinase 10)
- TAF1D (TATA-box binding protein associated factor, RNA polymerase I subunit D)
- TALDO1 (transaldolase 1)
- TANC2 (tetratricopeptide repeat, ankyrin repeat and coiled-coil containing 2)
- TBC1D1 (TBC1 domain family member 1)
- TOR1AIP1 (torsin 1A interacting protein 1)
- TRIM13 (tripartite motif containing 13)
- ZNF821 (zinc finger protein 821)

Down-regulated or lower (64):
- ADCK2 (aarF domain containing kinase 2)
- AKAP13 (A-kinase anchoring protein 13)
- AKR1C3 (aldo-keto reductase family 1 member C3)
- AKT1 (AKT serine/threonine kinase 1)
- AP1S1 (adaptor related protein complex 1 subunit sigma 1)
- API5 (apoptosis inhibitor 5)
- APOA1 (apolipoprotein A1)
- ARID3B (AT-rich interaction domain 3B)
- ATP2B2 (ATPase plasma membrane Ca2+ transporting 2)
- ATP6V1D (ATPase H+ transporting V1 subunit D)
- ATP9A (ATPase phospholipid transporting 9A)
- AURKA (aurora kinase A)
- BIN3 (bridging integrator 3)
- BZW1 (basic leucine zipper and W2 domains 1)
- CALU (calumenin)
- CAPRIN1 (cell cycle associated protein 1)
- CCHCR1 (coiled-coil alpha-helical rod protein 1)
- CCND3 (cyclin D3)
- CD4 (CD4 molecule)
- CDKN2D (cyclin dependent kinase inhibitor 2D)
- CIZ1 (CDKN1A interacting zinc finger protein 1)
- CLCNKB (chloride voltage-gated channel Kb)
- CLTA (clathrin light chain A)
- COL10A1 (collagen type X alpha 1 chain)
- COMT (catechol-O-methyltransferase)
- COX5A (cytochrome c oxidase subunit 5A)
- CREB3L1 (cAMP responsive element binding protein 3 like 1)
- CREBBP (CREB binding lysine acetyltransferase)
- DAXX (death domain associated protein)
- DTNA (dystrobrevin alpha)
- DUSP7 (dual specificity phosphatase 7)
- EMC8 (ER membrane protein complex subunit 8)
- ETF1 (eukaryotic translation termination factor 1)
- GFI1B (growth factor independent 1B transcriptional repressor)
- GOLGA2 (golgin A2)
- GPATCH3 (G-patch domain containing 3)
- GTPBP4 (GTP binding protein 4)
- GYG2 (glycogenin 2)
- HAVCR1 (hepatitis A virus cellular receptor 1)
- IFT81 (intraflagellar transport 81)
- IL16 (interleukin 16)
- ITCH (itchy E3 ubiquitin protein ligase)
- KIF14 (kinesin family member 14)
- KPNA6 (karyopherin subunit alpha 6)
- NR2E3 (nuclear receptor subfamily 2 group E member 3)
- OR7C1 (olfactory receptor family 7 subfamily C member 1)
- PCMT1 (protein-L-isoaspartate (D-aspartate) O-methyltransferase)
- PEX11A (peroxisomal biogenesis factor 11 alpha)
- PVR (PVR cell adhesion molecule)
- QTGAL (queuosine-tRNA galactosyltransferase)
- RETREG2 (reticulophagy regulator family member 2)
- RPN1 (ribophorin I)
- SLC19A4P (solute carrier family 19 member 4, pseudogene)
- SNHG20 (small nucleolar RNA host gene 20)
- STAT5B (signal transducer and activator of transcription 5B)
- TDRD3 (tudor domain containing 3)
- ZC2HC1C (zinc finger C2HC-type containing 1C)
- ZNF10 (zinc finger protein 10)
- ZNF783 (zinc finger protein 783)
- ZNF787 (zinc finger protein 787)
- ZNF79 (zinc finger protein 79)
- ZNHIT2 (zinc finger HIT-type containing 2)
- ZNHIT3 (zinc finger HIT-type containing 3)
- ZNHIT6 (zinc finger HIT-type containing 6)

Gene list: CPC004 HCC515 24H-arcyriaflavin a-10.0
